CPC013 MCF7 6H-BRD-K74133369-10.0
Homo sapiens, Enrichr library LINCS L1000 Chem Pert

Set type: genes differentially expressed after treatment with a drug or compound
Resource: https://clue.io/

Up-regulated or higher (37):
- ABI2 (abl interactor 2)
- ADCY9 (adenylate cyclase 9)
- ADH5 (alcohol dehydrogenase 5 (class III), chi polypeptide)
- ADRA2A (adrenoceptor alpha 2A)
- AMDHD2 (amidohydrolase domain containing 2)
- ASRGL1 (asparaginase and isoaspartyl peptidase 1)
- BCAP29 (B cell receptor associated protein 29)
- BTBD2 (BTB domain containing 2)
- CACNG4 (calcium voltage-gated channel auxiliary subunit gamma 4)
- CDH3 (cadherin 3)
- CEP76 (centrosomal protein 76)
- COPS8 (COP9 signalosome subunit 8)
- COPZ2 (coat protein complex I subunit zeta 2)
- CPD (carboxypeptidase D)
- CTRB2 (chymotrypsinogen B2)
- DDR1 (discoidin domain receptor tyrosine kinase 1)
- EDA (ectodysplasin A)
- FBXL12 (F-box and leucine rich repeat protein 12)
- IFNGR1 (interferon gamma receptor 1)
- IL6ST (interleukin 6 cytokine family signal transducer)
- ITGA2B (integrin subunit alpha 2b)
- KIF15 (kinesin family member 15)
- LHX2 (LIM homeobox 2)
- NFIB (nuclear factor I B)
- NPAS2 (neuronal PAS domain protein 2)
- NRP2 (neuropilin 2)
- OR10J1 (olfactory receptor family 10 subfamily J member 1)
- PLCE1 (phospholipase C epsilon 1)
- PTK2B (protein tyrosine kinase 2 beta)
- SLC27A3 (solute carrier family 27 member 3)
- SMNDC1 (survival motor neuron domain containing 1)
- SNCA (synuclein alpha)
- TBC1D1 (TBC1 domain family member 1)
- TRIM13 (tripartite motif containing 13)
- UBE2C (ubiquitin conjugating enzyme E2 C)
- ZKSCAN5 (zinc finger with KRAB and SCAN domains 5)
- ZNF821 (zinc finger protein 821)

Down-regulated or lower (18):
ACTL8, ASGR1, ASGR2, ATP2A3, BHMT, CCDC92, CD58, CENPC, COL4A1, FAM32A, HNRNPL, HSPA13, PPP1R17, RABGAP1L, SRPK1, TUBB6, ZNF586, ZNF813
